# BCKDK

Organism: Homo sapiens
Source: CM4AI KOLF21J CRISPRi Gene Perturbation Atlas, Harmonizome

Up-regulated genes (201):
RSPO3, ARPP21, OR2AT4, CLDN14, GNRH2, LOX, MFAP5, SAXO1, TMPPE, XPNPEP2, ELF3, LRRN4, H2BC4, GSTA1, SLC25A34, FAM9B, RAPSN, SERPINC1, AKNAD1, CFB, KCNE4, BSPH1, TMIGD1, A3GALT2, NCBP2L,
HDC, KLLN, CDH19, OTP, OTULIN, AQP1, STMP1, FOXR1, ERAP2, DMRTB1, TSPAN8, FAM90A1, CGB2, LMO7, TEKT2, OSGIN1, GJB1, DEDD, EFCC1, VSX2, CALML6, SPACA3, GH1, TBC1D9B, APOL3,
PATE2, FGR, IL6, MIP, S100A1, FOXG1, EPHA5, AVP, R3HDML, MLN, SLC30A6, C11orf87, IL36G, TNFSF15, RESP18, TBCB, NPIPB11, ACP4, CLCA1, LGALS3, TAS2R19, SSTR5, FLACC1, INPP5F, IZUMO3,
COMMD5, FAM180B, DSG1, TPH1, UGT2A1, IL17A, CFHR1, OR13A1, POLR2J3, PRR13, CST1, TMEM235, SLC26A3, SPDYC, CCDC138, COL26A1, SAA2, IGSF3, NEUROG3, C11orf91, SULT1E1, TTR, TEX36, KLRK1, PHOSPHO1,
H3-7, PI16, AKR1C8, BACC1, H2BW1, PRH2, PTTG2, SHROOM3, ASTL, PSME2, ROPN1B, EPGN, CST7, SPATA46, FATE1, HEPN1, RSRC1, ENPP6, CIROZ, ADGRF5, CLEC12A, SULT1A4, SYT15, LMNTD1, TSSK1B,
CIROP, SLC30A4, ABCA9, RRAD, CSNK2A2IP, OTOP3, ARL13A, ABCC11, SPSB2, TLR7, LGI1, SP7, KAT6B, PPP1R3A, BEST3, AJM1, NUPR1, SST, MUSK, TDRD1, PTGER2, CBLIF, PRB4, MCEMP1, CRYBB3,
NIPA1, GUCY1A1, TNFRSF10C, SPI1, ANKRD2, APOBEC1, LTF, DNAAF6, OCM, OOEP, CDHR5, FNDC1, ANXA8, TAL2, OR52H1, NCKAP1L, EPPIN, CEACAM4, KBTBD13, FABP12, CA9, WNT9B, NR4A3, AGR3, ZNF662,
ZNF415, TADA3, MILR1, IZUMO4, DNAI7, MEPE, HEMGN, CEBPE, CSAG1, IL5, EOMES, MYOM3, VASH1, CIBAR2, CCT5, GPX5, AKR7A3, CIMIP7, CD86, OVOL3, ARHGAP15, CPN2, KRT15, LRCOL1, TGM6,
NOTCH3
